Organism: Homo sapiens
Source: CM4AI KOLF21J CRISPRi Gene Perturbation Atlas, Harmonizome

Up-regulated genes (367):
MATN1, TRIM8, PSMB9, REP15, PLK3, PPP1R3E, STK10, FBXO24, LRRIQ1, CAPN10, GREB1L, LCLAT1, MAD2L1BP, SIX1, GCH1, B4GALT7, PIERCE1, AIFM2, ELOVL2, RIPOR1, MYD88, CEBPZ, TICAM1, PAMR1, BLVRA,
SIRT7, KCNAB3, TICAM2, TMEM185B, SLC1A4, RBM4B, LSM11, BMP8A, TMT1A, KIAA1614, MPP1, ZNF45, LYPD3, PDP1, VGLL3, SLC51A, MOGAT3, GRID1, NME5, SLC4A1AP, NKD1, ABCB9, SAMSN1, MUC12, NPR2,
SH3BGR, CYP11A1, CR2, HDDC3, POMT2, AGBL2, ADAMTSL4, CMIP, SLC26A9, FZR1, CNTNAP3B, PSMC3IP, NOTCH2NLA, NEK6, TNFSF9, GCK, ELAC1, MFSD6, KCNH2, TP53TG5, SHANK3, NPIPA6, PLOD1, RNF212B, TNIP1,
KCNC1, MTIF3, CPEB2, GALK1, PRRT1, KCNE5, ZBTB5, TNK1, VASH1, MCF2, ADGRL4, CDX4, PCSK9, IFT70A, LIMCH1, PLCXD2, RNF122, NADK2, GLOD5, EME1, ANO3, DACT3, COG1, CSNK2A2, ZNF28,
GOLGA6L9, VARS2, IL18, SLC45A1, PTK7, KIAA0513, DIPK1B, BNIPL, PLEKHF1, RGPD8, SLC51B, CHRNA4, BRINP3, FNBP4, ADAM12, CHTF8, SLC61A1, ZNF23, GALNT1, UBE2QL1, PLAGL2, KLC4, ESR1, ZNF415, CA1,
DDIT3, SH3GL2, SETD9, ITGA5, TUBGCP5, SEC16A, MGRN1, ZZEF1, MYL10, DHX58, GAD1, HLA-DOA, LMO1, OR2A1, H2AC16, H2BC5, SAP130, RPRM, EHD2, CDH9, RLIG1, DEFB109B, EPM2AIP1, ERICH6, ARHGEF35,
ARFRP1, TRIB3, RASGRP4, CD200R1L, INPP5D, PTGS1, OR2A12, VWF, PYCR2, DNAI3, MATN4, RECQL5, GRAMD4, SPON1, GUCY1B1, GSTK1, OLFML1, BEND5, SAXO1, OGFR, PROX1, PLEKHG4, TPM4, MITF, SWSAP1,
GPER1, TBC1D9, IQGAP3, RAB11FIP5, ZNF615, NCR1, ZNF836, ZNF17, INPPL1, TTLL9, ENTPD7, PCDHGA7, NANOS1, MAK, GPR87, GPR171, RNPEPL1, NOP53, TET2, CBX7, MRC1, PLPP7, N4BP1, MAD1L1, ZNF34,
SYT16, STRIP2, SPA17, ITGA4, ADORA2A, PURA, TNMD, MYO15B, CRYL1, BCDIN3D, CDRT4, ETV7, MAN1A1, ZNF213, ZSWIM3, AOC2, ZSCAN25, PRADC1, CNTN2, RAD18, ATAD3A, FAM156A, WDR53, CAMK1, ALDH1A3,
MFAP3L, ZDHHC18, ZNF227, AMACR, ARMCX5, NPTX1, PCP4, TMEM86B, SIRT5, FLRT3, PIWIL1, TOM1, DIAPH1, DORIP1, SPAG4, LIX1, MYBL2, FBXO31, PDE4A, STYXL1, RADIL, VCPKMT, SCRIB, KCNH6, RAI1,
AOAH, H3C12, PWWP2B, SMPD2, RRP15, TUBG2, ARHGAP27, PCDH17, ABCA8, MAP4K2, FPR1, ACRV1, FAM86B1, NIPSNAP3B, CORO7, REPIN1, STAB2, FAM47E, CAPN3, CFAP36, TMEM109, OCIAD1, PRICKLE3, BRCA1, RBM24,
PDE1C, FOXO6, NIBAN2, DHRS13, POC5, TMEM50B, BMP7, IPO13, TOM1L2, FKBPL, WDR88, PIDD1, CDPF1, ELMO3, FARP2, RAB20, ADAM7, TTC23L, PCDHGA5, SHFL, NNMT, SNX15, MME, TBL3, SELENBP1,
RPS6KA4, ZKSCAN2, RBP4, A4GALT, C5AR1, PGBDF, RGL4, NOL3, RPUSD1, SUPT16H, DNAI4, QTGAL, SNORC, PNMA6A, P2RX5, KLF16, RBFOX3, GPR141, ZNF583, CFAP96, GALNT4, SLC22A8, NANOS2, SMN1, FAM3D,
HBEGF, FAABTP, DNAAF6, PCED1A, GATC, MROH7, ZNF382, SACK1F, SPNS2, ABI3, TSPAN31, PRSS27, AZIN2, B3GALNT1, TBC1D24, TMEM245, NAB2, TNFSF12, TNFAIP8L2-SCNM1, KCNJ2, ADRA2C, BCHE, LRRC66, CHST2, CTU1,
BEGAIN, NUDT13, AAK1, ZSCAN30, EQTN, CHD3, RPGRIP1, FLRT1, IZUMO2, RBKS, PRDM11, FASTKD5, BIK, FLT3LG, CETP, DACT2, PAM

Silenced gene: WDR33
